Microrna-196 Vertebral Number Species GSE53018 1
Mus musculus, Enrichr library RNAseq Automatic GEO Signatures Mouse

Study: GSE53018
Set type: genes differentially expressed between conditions of a GEO RNA-seq study

Up-regulated or higher (250):
2610524H06Rik, Acad10, Acta1, Actn2, Adamtsl2, Adra2b, AK010878, Alpk2, Armh4, Arpp19, Atp1b1, Atp2a2, Atp2c1, Atp6-ps, AW822252, Bambi, Barx1, Bend6, Bicd1, Bmp10, Bnip3l, Brap, Canx, Carnmt1, Casq1,
Cbx1, Ccdc121, Ccdc141, Ccdc71l, Cd300e, Cds2, Cdv3, Cfap300, Chchd5, Chic2, Chordc1, Comt, Coq5, Coro6, Cox11, Csrp2, Csrp3, Cxcr2, D030056L22Rik, Dcun1d5, Des, Dmpk, Dmtf1, Dynll2, E2f5,
Edem1, Efhd2, Erp29, Exd1, Exosc2, Fbl, Frmd5, Fsd2, G430049J08Rik, Gcdh, Gchfr, Gclm, Gipr, Git2, Gls2, Glud1, Gm10233, Gm10359, Gm11847, Gm12671, Gm13123, Gm14165, Gm15446, Gm15515, Gm21451,
Gm21596, Gm28438, Gm28661, Gm3650, Gm4149, Gm4366, Gm5288, Gm5388, Gm5537, Gm5641, Gm6352, Gm6750, Gm7658, Gm8199, Gm8209, Gm8355, Gm8730, Gm9285, Gm9625, Gmeb1, Gnat1, Gpn1, Gpr27, Grk3, H2-T7,
Hand2, Hebp1, Hip1r, Hnrnph1, Hook1, Hoxa7, Hoxa9, Hoxb6, Hoxd1, Hoxd8, Hoxd9, Hrc, Hspb7, Hyou1, Ift81, Igf2bp1, Jag1, Kcng2, Kcnip3, Klhl31, Krcc1, Lacc1, Ldb3, Lgalsl, Lrrc10,
Lrrc27, Lrrfip1, LTO1, Ly75, Manf, Mreg, Mtmr14, Mtx2, Mybpc3, Myef2, Myh6, Myh7, Myl2, Myl3, Myl4, Myl7, Myo18b, Myom1, Necab1, Nkx2-5, Nme2, Nmt2, Nppa, Nppb, Obscn,
Oip5, Pafah1b2, Paip1, Pcdh7, Pced1a, Pcgf5, Pcna-ps2, Pdcd5, Pdia4, Pgam2, Piga, Pirt, Pitpnm1, Pkp2, Pla2r1, Pln, Polr3e, Ppef2, Ppp1cb, Ppp1cc, Prmt9, Prnp, Ptges3, Pus1, Pwwp3b,
Rab18, Rab24, Rab5if, Radx, Resf1, Rgs5, Ripply3, Rnf10, Rnf128, RP23-145I16.3, RP23-179K7.3, RP23-74O12.6, Rpl14-ps1, Rplp0-ps1, Rps6ka6, Rras2, Rsad1, Cabp1, Sall4, Samd15, Sap30, Sap30l, Scn5a, Septin10, Shc1,
Sinhcaf, Slc35e2, Slc4a1ap, Slc6a8, Smpx, Smtnl2, Smug1, Spin2c, Srp14, Srsf10, Ssh1, Stat2, Stbd1, Stk32c, Supt7l, Synj2bp, Synpo2l, Taf10, Tcfl5, Tcirg1, Tcp11l1, Tekt1, Tfrc, Tlx1, Tmed2,
Tmem230, Tmem65, Tmem87a, Tmod1, Tmt1a3, Tnnc1, Tnnt2, Tpm1, Tpm4, Trim71, Tspan12, Ttn, Uap1l1, Ubfd1, Ugcg, Ugdh, Unc45b, Utp18, Wdr89, Wtap, Xirp1, Ykt6, Yy1, Zfand6, Zfp1007

Down-regulated or lower (250):
Acvr2b, Aff1, Agap3, Aldh1a2, Alx1, Ankrd11, Ankrd40, Aph1a, Apobec3, Arhgef1, Arhgef26, Ark2c, Asxl3, Atp5mc2, B2m, Bahcc1, Baz2b, Bicra, Boc, C2cd5, Cacna1c, Cacng7, Cat, Ccdc106, Ccdc61,
Ccnb2, Cdh4, Celsr2, Cep192, Chd7, Chd9, Clip1, Cmtm3, Col26a1, Crlf2, Ctdsp1, Cxcl12, D430041D05Rik, Ddx56, Dele1, Cit, Dhx34, Dmxl1, Draxin, Dyrk1b, Edaradd, Eif2ak4, Eif3j1, Ep400, Ercc2,
Evi5, Faap100, Fam20b, Fbn2, Fbxl7, Fbxo21, Fem1a, Fgd6, Fgfr2, Fnip2, Foxred2, Fscn1, Ftl1, Fzd7, Gfra3, Gli2, Gltp, Gm10108, Gm10123, Gm12918, Gm14018, Gm15387, Gm28042, Gm42522, GM43796,
Gm45234, Gm6170, Gm7336, Gnb2, Golm2, Gpam, Gpat3, Gphr, Gprc5b, Grip2, H2ax, Hcfc1, Hectd4, Helz, Hivep1, Hmga1b, Hmgn3, Idua, Iigp1, Ino80, Ints15, Iqgap2, Irf2bp1, Islr, Ism1,
Isoc1, Itprid2, Ivd, Jmjd7, Kctd17, Klhl14, Kmt2a, Kmt2c, Kntc1, Leng1, Lmo4, Lrig1, Lrp3, Lzts2, Map3k11, Mapk8ip1, Marchf6, Mark4, Mcm8, Med13l, Med25, Megf6, Megf9, Meis2, Meis3,
Men1, Metrn, Mid1, Msi1, mt-Nd3, Mtor, Mypop, N4bp3, Naa12, Nagpa, Nbea, Ncor2, Ndst1, Nek6, Nme6, Myc, Nova2, Nphp1, Nrip1, Nsf, Ntn1, Oaf, Oasl2, Opa3, Osbpl6,
Pak4, Papss1, Pax3, Pcdh18, Pcdhgc3, Pcna, Pcnx1, Pcnx3, Plekhg1, Plk2, Plpp3, Plxna1, Plxna2, Pole, Polq, Ppm1h, Ppp1r1a, Ppp6r1, Prex1, Prex2, Prkd2, Prr12, Prrc2a, Ptprf, Qpctl,
Rad23a, Rapgef1, Rasl11b, Rbm22, Rev3l, Rgma, Rnf122, Rnf41, Robo1, RP24-77E13.10, Rpap2, Rpl28-ps1, Rpl36-ps12, Rplp0, Rps2-ps10, Rtl8a, Sash1, Scn8a, Scpep1, Septin9, Setd1b, Sez6l, Sfrp2, Sh3tc2, Slc12a2,
Slc19a1, Slc1a5, Slc22a23, Slc39a3, Slc8a2, Smg9, Sorbs3, Sord, Sorl1, Spen, Spg11, Spring1, Spsb4, Srcap, Srgap1, Srsf4, St8sia3, Sympk, Tcf12, Tenm4, Tfdp2, Thap6, Tmed2b, Tmem131, Tmem94,
Tnrc6c, Traf3, Tshz1, Ttl, Ttyh3, Tulp4, Ube2m, Uba52, Ulk4, Usp40, Utrn, Vps13d, Vps18, Vps37b, Vps39, Wdfy3, Wdr83os, Wiz, Zbed6, Zcchc14, Zfp109, Zfp236, Zfp362, Zfp516, Zfp526
